Gene set: F0447-0125-6429
Species: Homo sapiens
Database: Harmonizome dataset CMAP Signatures of Differentially Expressed Genes for Small Molecules
Set type: small molecule perturbation
Association: gene-small molecule associations by differential expression of gene following small molecule perturbation
Measurement: gene expression by microarray

Increased expression (100):
- ABHD8 (abhydrolase domain containing 8)
- ADAMTS1 (ADAM metallopeptidase with thrombospondin type 1 motif 1)
- ADM (adrenomedullin)
- ADPRM (ADP-ribose/CDP-alcohol diphosphatase, manganese dependent)
- AKR1B10 (aldo-keto reductase family 1 member B10)
- AKR1C1 (aldo-keto reductase family 1 member C1)
- AKR1C2 (aldo-keto reductase family 1 member C2)
- AKR1C3 (aldo-keto reductase family 1 member C3)
- AP1S1 (adaptor related protein complex 1 subunit sigma 1)
- ATAD5 (ATPase family AAA domain containing 5)
- ATF3 (activating transcription factor 3)
- BAMBI (BMP and activin membrane bound inhibitor)
- BCL2L1 (BCL2 like 1)
- BRF2 (BRF2 general transcription factor IIIB subunit)
- CA12 (carbonic anhydrase 12)
- CASP2 (caspase 2)
- CCNJ (cyclin J)
- CDH2 (cadherin 2)
- CDKN1C (cyclin dependent kinase inhibitor 1C)
- CDV3 (CDV3 homolog)
- CHAC1 (ChaC glutathione specific gamma-glutamylcyclotransferase 1)
- CHML (CHM like Rab escort protein)
- CIB2 (calcium and integrin binding family member 2)
- CLN6 (CLN6 transmembrane ER protein)
- CPEB1 (cytoplasmic polyadenylation element binding protein 1)
- CRY2 (cryptochrome circadian regulator 2)
- CSNK1E (casein kinase 1 epsilon)
- CXCR4 (C-X-C motif chemokine receptor 4)
- DEDD (death effector domain containing)
- DGCR8 (DGCR8 microprocessor complex subunit)
- DNAJB1 (DnaJ heat shock protein family (Hsp40) member B1)
- DNAJB4 (DnaJ heat shock protein family (Hsp40) member B4)
- DNAJB9 (DnaJ heat shock protein family (Hsp40) member B9)
- DUSP1 (dual specificity phosphatase 1)
- FUT1 (fucosyltransferase 1 (H blood group))
- FYN (FYN proto-oncogene, Src family tyrosine kinase)
- GABARAPL1 (GABA type A receptor associated protein like 1)
- GADD45A (growth arrest and DNA damage inducible alpha)
- GCLC (glutamate-cysteine ligase catalytic subunit)
- GCLM (glutamate-cysteine ligase modifier subunit)
- GJC1 (gap junction protein gamma 1)
- GSR (glutathione-disulfide reductase)
- GUK1 (guanylate kinase 1)
- HERPUD1 (homocysteine inducible ER protein with ubiquitin like domain 1)
- HIRA (histone cell cycle regulator)
- HMOX1 (heme oxygenase 1)
- HSPA1A (heat shock protein family A (Hsp70) member 1A)
- HSPA2 (heat shock protein family A (Hsp70) member 2)
- HSPA4L (heat shock protein family A (Hsp70) member 4 like)
- HSPA6 (heat shock protein family A (Hsp70) member 6)
- HSPH1 (heat shock protein family H (Hsp110) member 1)
- IL15 (interleukin 15)
- KCTD20 (potassium channel tetramerization domain containing 20)
- KCTD7 (potassium channel tetramerization domain containing 7)
- KIF5C (kinesin family member 5C)
- KLHL21 (kelch like family member 21)
- LOC100127972
- LPIN1 (lipin 1)
- LSM4 (LSM4 homolog, U6 small nuclear RNA and mRNA degradation associated)
- MAP1B (microtubule associated protein 1B)
- MED8 (mediator complex subunit 8)
- MIA2 (MIA SH3 domain ER export factor 2)
- MIR22HG (MIR22 host gene)
- MVK (mevalonate kinase)
- NEAT1 (nuclear paraspeckle assembly transcript 1)
- NPEPL1 (aminopeptidase like 1)
- NSD3 (nuclear receptor binding SET domain protein 3)
- OSGIN1 (oxidative stress induced growth inhibitor 1)
- PHTF2 (putative homeodomain transcription factor 2)
- PPFIA3 (PPFI scaffold protein A3)
- PPP1R15A (protein phosphatase 1 regulatory subunit 15A)
- PSEN1 (presenilin 1)
- RBM48 (RNA binding motif protein 48)
- RNFT1 (ring finger protein, transmembrane 1)
- SEC24D (SEC24 homolog D, COPII component)
- SFT2D2 (SFT2 domain containing 2)
- SLC30A1 (solute carrier family 30 member 1)
- SLC3A2 (solute carrier family 3 member 2)
- SLC7A11 (solute carrier family 7 member 11)
- SNX16 (sorting nexin 16)
- SQSTM1 (sequestosome 1)
- ST7 (suppression of tumorigenicity 7)
- STK17B (serine/threonine kinase 17b)
- STX6 (syntaxin 6)
- SUN1 (Sad1 and UNC84 domain containing 1)
- SUZ12P1 (SUZ12 pseudogene 1)
- TAF13 (TATA-box binding protein associated factor 13)
- TBC1D5 (TBC1 domain family member 5)
- TBC1D9 (TBC1 domain family member 9)
- TINAGL1 (tubulointerstitial nephritis antigen like 1)
- TRIM16 (tripartite motif containing 16)
- TSPYL2 (TSPY like 2)
- TTC33 (tetratricopeptide repeat domain 33)
- UGDH (UDP-glucose 6-dehydrogenase)
- USP34 (ubiquitin specific peptidase 34)
- ZC3HAV1 (zinc finger CCCH-type containing, antiviral 1)
- ZNF10 (zinc finger protein 10)
- ZNF276 (zinc finger protein 276)
- ZNF442 (zinc finger protein 442)
- ZSCAN31 (zinc finger and SCAN domain containing 31)

Decreased expression (98):
TTC31 XAB2 GFPT2 UTP20 HGS POU5F1B ORAI3 C22orf46P F8 DDB2 KIAA1549L KLHL12 P2RY6 POLI NDE1 STX1A COL17A1 C11orf68 JOSD1 CSAD P3H4 CAPN15 TRIM9 RIN2 MUTYH
SOX9 POLL TNFRSF11A GNG4 INAVA HAS2 AHNAK2 PAQR4 ARL14 MUS81 H1-4 ZNF248 PRMT7 NTSR1 ACADSB H1-10 GUCY1B2 SECTM1 SYNE3 PLPP3 TNS2 RIN1 ASPSCR1 ELSPBP1 SPRY1
PTK7 CREB5 PHF14 C1RL TAF15 CHMP6 SLITRK5 KPTN SCARA3 ENTPD3 FZD8 FZD4 KRT75 GBX2 IFI35 ZNF512B TENM4 NUDT6 ANOS1 SYNPO WNT7A PLAT PYCARD MANBA OLFML2A
PCYT2 SLC14A1 SAMD9 IL33 RANBP6 LIF CASZ1 PIN1 PYCR3 SLC37A1 COL5A2 RUNX1-IT1 IL1B FJX1 CCNT1 RGS2 LRP3 LOC730101 MFGE8 RAP1GAP2 NLK DENND2B BHLHE41
